Perturbed factor: Klf17 (DataSet_11_066)
Species: Mus musculus
Database: KnockTF
Method: differential expression after knockdown or knockout of a transcription factor or cofactor; direction is not given

Most changed genes, in the source's order (500):
Ccl4 Gas7 Serpina1a Ednra Stard8 Bst1 Dcn Dio2 Chrna1 Ptgds Mertk Cd6 Apod Cabp2 Trem3 Trpv2 Ghrh Sema3d Hp Slc17a7 Mfap4 Mx2 Wnt7b Zbp1 Rtn1
Eme2 Mgmt Ccl5 Ccl11 Nqo1 Il19 Gsta1 Kng1 Sema4g Cyp2f2 Tnxb Pdgfrl Tmem18 H2-K1 Slc26a4 Or11h4b Hapln3 Tnfrsf25 Plxnc1 Plac1 D430019H16Rik Spata13 Or14c45 P2ry14 Ccl8
Spib Atp8b3 Hrh1 Il1rl1 H2-DMb2 Ahr Rarb Mylk2 Thbs2 Rgr Poln Dkk3 H2-M10.1 Pex2 Anpep Gpr39 Rerg Usp18 Csf2 Atf1 Slc23a3 Gsta2 Mmp13 Dock10 Il13ra2
Irf7 Sh2d3c Ier2 Ifit3 Pgm5 Dtx4 Card10 Cyp2c54 Spink2 Cebpz Tnfrsf11b Pde4d Pi16 Tlr3 Oas1b Igfbp3 Fbn1 Rarres2 Dpep1 Gca Rfx1 Map2k6 Sorcs2 Col3a1 Haao
Bgn P2rx1 Ptgir Mllt10 Myo1d Gsta3 Plekha4 Atp11c Ccl9 Blnk Timp4 Upk3b Dhx16 Gng7 Nnmt Itga9 Gjb4 Fbxo21 Ush1c Ncf2 Zfp146 Ndrg2 Gpx3 Chl1 Acp3
Psmb9 Gpr88 Flrt3 Tnr Gsta4 Aoc2 Kctd12b Or5b111 Tnni1 Atoh8 Saa3 Ramp3 Rab27a Mbnl3 Vps13d Laptm5 Foxd1 Il18 Oasl2 Qprt Ereg Efhd1 Olfr257 Cacna1s Igfals
Sncb Mmp3 Slfn2 Ddt Ccni Slc6a12 Cpd H2-T3 Prg2 Adamts1 Oas1g Odf4 Igf1 Igtp Tesc Nt5e Crygn Msx2 Hrh2 Nid1 Or5p73 Mgat4a Was Trp63 Nkg7
Glis2 Slc22a12 Slc1a1 Fbxw11 Oasl1 Il6 Bcar3 Hyal3 Vsnl1 Hgd Sgca Cd79a Ifitm6 Ryr1 Sesn3 Egr2 Nav2 Mlana Gmpr2 Tnfsf18 Rab3il1 Ccrl2 Pank3 Tnfsf11 Madd
Gjb6 Slc39a10 Fbxo24 Agt Ifi47 Myom2 Cacna1b Abcc3 Or5d35 Pxt1 Oas3 Cpne8 Ush1g Thbd Lox Wt1 Cyb561 Slc40a1 Ear2 Ranbp6 Abcg5 Acbd5 Mep1a Sucla2 Egr1
Unc13a Esm1 Dusp7 Parp14 Pstpip2 Ppp1r14a Rorb Myo5c Ctrc Tpd52 Cntn4 Zswim5 Serpina1b AI506816 Garnl3 Pnpt1 Ctsh Saa4 Kcnh3 Mgst1 Agtpbp1 Ndrg4 Ccng2 Ramp2 Pgam2
Vamp1 Stab2 Or52m1 Fcgr1 Saa1 Hsd17b13 Cygb D030028A08Rik C1qb Fgfr1 Lect2 Ppp1r7 Ctbs Psma5 Neil1 Pparg Polq Nppb Crebbp Slc37a2 Serpinh1 Sgsh Grin2a Ect2 Aqp8
Lgr6 Fgd2 Bst2 Rem2 Pou6f1 Trim17 Stx11 Acvr2b Slc37a4 Pappa2 Eya1 Cnksr1 Gng13 Pex16 Hba-a1 Snta1 Sfmbt1 Icam1 Rac2 Kcnk1 Traf5 Col14a1 Bex2 Runx2 Nphs2
Rgs2 Dnmbp Slc7a8 Boc Gh Sugt1 Laptm4b Creb3l2 Ank Gbp4 Lag3 Cxcl16 Tbx3 Cdkl2 Pdgfrb Gjb3 Osbpl6 Robo2 Arhgap24 Ap1s2 Rex2 Sct Fbn2 Ndufb4 Abcc8
Bace2 Lamc3 Guca1b Gna12 Usp2 Itpka Idua Ddx5 Itih4 Ckap2 Chek1 Lbp Evi2a Mcoln3 Htr1b Nfkb2 Ch25h Gabrd Slc6a4 Prx Adcyap1r1 Fbxo2 Rgs19 Dusp4 Tor3a
Arhgef6 Slc17a5 E030011O05Rik Ly6g5b Zmat2 E330033B04Rik Orm1 Abhd3 Abcg8 Pcdhb21 Cox7a1 Plekhf2 Chst11 Slc4a11 Nell2 Nfe2l2 Idi1 Pacsin2 Ptchd1 Spag7 Efhd2 Fbp2 Rassf3 Wfdc5 Nanos2
Ngfr Tlr7 Nptx1 C130046K22Rik Usp25 Plcg2 St6gal1 Gng2 Sned1 Fkbp10 Kif24 Elf3 E230016K23Rik Rin2 Tsnax Bckdhb Celsr1 Crim1 Etnk1 Ifi35 Scd1 Or51ai2 Sec24d Ralgps1 Fgd4
Gadd45b Serpinb6b Tia1 Prima1 Btc H2-T10 Psmd11 Pglyrp4 Mcf2l Abca14 H2-T22 Csrp2 Map2k1 Rad17 Oas2 Ace Atp4b Or5w1b Crlf1 Il15ra Nono Ripk2 Itga8 Tnc Trex1
Ly75 Rpl14 Shb Twist2 Pkia Or10p21 Rpl36al Snx5 Tnfsf13 Dnajc5b Srms Ndufb10 Sh2d2a Mmp2 Oxct2b Mat2b Ifi203 Slc38a4 Or8b39 Gstt3 Ferd3l Gmds Pcdhb12 Crabp1 Tnfrsf17
Galc Hpse Malt1 Rraga Apbb2 Rpl4 Unc5b Robo3 Wnt10b Lmod1 Cpa4 Amd1 Fos Acvrl1 Hoxb6 Ddah2 Tnfrsf22 Khsrp Clasp2 Icosl Dsg4 Ccnt2 Atp8b2 Igsf10 Copb1
Dyrk4 H2-Q7 Immp2l Il4i1 E2f7 Rarg Mtx2 Ndufc2 Inpp4b Plxnb3 Pik3c2a Stat1 Gmppb Entpd2 Met Gt(ROSA)26Sor H1f0 Mrgprh Capza3 Hdac6 Ids AI593442 Jmjd1c Gzmd Cdk7
